Organism: Homo sapiens
Source: CM4AI KOLF21J CRISPRi Gene Perturbation Atlas, Harmonizome

Up-regulated genes (276):
SLC2A13, NXF2B, P2RX2, GNGT2, HHATL, EFCC1, NIPAL4, DEFB134, SHISA7, FAM151A, SLC17A4, GOLGA6D, GPR19, ROM1, OSTN, DEFB109B, COX6A2, GDPD4, ACVR1B, SLC7A6, GALNT15, CDH22, PGBDF, MUC1, PKP1,
TMPRSS12, CD160, KCNK15, ADAMTSL2, PRDM16, BDKRB2, GALNT2, POLR3GL, MEIKIN, CDC42BPA, CBX8, AKR7A3, PFN4, FSTL3, VN1R2, GPR142, BRICD5, PRADC1, DMRTB1, FXR1, DCAF12L2, FNDC8, VPREB3, PEAR1, SERPINA5,
GAL3ST2, SLC16A11, RALGPS1, SMIM22, NUTM2E, SLC26A1, OPN4, MUC6, ANXA1, INPP5A, MOG, NKX2-2, ATP9B, TRPC7, NPIPB8, SERPINB8, CRIP1, ITGB7, DIPK2B, AKR1B15, BORA, NKAIN1, PRPH, ACOT12, PLXNA3,
ERVW-1, GPAT3, ESYT2, ZFP1, OVOL3, AGBL1, SPINK6, DMBX1, SYTL5, IFNK, CYB5D2, NR1I3, ZNF48, GRM6, BHLHE23, REV1, PROP1, MYO18B, TNC, GOLGA8T, MPL, HLA-DMB, ISLR, CNTN6, JPH2,
PRRT1B, PEX39, MYL3, SIGLEC6, GPR61, STRC, PARP15, C1orf146, NOTCH2NLB, IRF5, ZP2, CARMIL3, NOG, CINP, MTMR12, CRX, GARIN6, KCNN4, ZNF821, LOC124900192, HIGD1C, CFAP97D2, PIK3R6, ALG10B, GTF2A1L,
LCNL1, GPR12, GCH1, NIBAN2, OR4D10, FRMPD2, HKDC1, FOXJ1, ANXA10, RASL10A, CNTN3, DUOXA1, CXCL14, CCDC63, C4BPA, POLL, HUS1, ADAM29, HUS1B, SMIM9, BMP5, TP63, DNAJC30, NOTCH2NLR, TP53INP2,
PEX2, RFX2, KDM4D, TM4SF20, PRKG1, TNFSF13, TMEM161A, CSF1R, SFTA2, DYTN, EVPL, RAD21L1, CEP350, PRSS37, MCC, KLK12, PROB1, FA2H, FAM167A, TRRAP, NXNL1, GRAP2, ZSCAN5B, ABCC11, VAX2,
VSTM2L, LOC122526780, SPAG4, MARCKS, NOX3, UQCC5, HRH3, CCDC6, CALHM5, LTB, MAT2B, NKX6-2, GSTT2, TAGAP, FAM161B, OTOS, FER1L6, CACFD1, REELD1, DUSP4, CHADL, VMP1, SPATA46, HSPB6, ARPP19,
CCNA1, SACK1A, PRDM13, RHBDL3, SLC25A41, NGB, ENTPD4, CSRNP1, P2RX7, GCGR, SIGLEC7, MLANA, DSC1, CRYL1, ICAM4, SP110, AREG, TBC1D20, CNTNAP4, KCNK16, PF4V1, THUMPD3, SUSD3, EGFLAM, SPI1,
SLC25A37, SH3GLB2, LRRC32, C1orf141, AVPR1A, NPB, SLC38A8, FAT2, NMUR2, ULK3, LZTS1, STAT2, LMX1A, MID1IP1, ATP1A4, SEPTIN9, CYP1A2, PRAP1, CLCF1, MLLT1, TNFRSF9, ASB15, MSTO1, CDKN2B, SPEF2,
CARD18, FOLR1, AKR1B10, CHUK, MLC1, GPR85, CRTAC1, KLHL13, LHFPL7, PPP1R15A, SPMIP1, ANKRD2, LIMA1, TAOK2, PRSS55, C6orf62, ITGB2, RPL3L, PDE1B, GPC1, PTGDR2, JPH3, FCER1G, GPR132, KISS1,
LILRB3

Silenced gene: ARMC5
